Set: Acetohexamide_NCI-H661
Species: Homo sapiens
Database: Harmonizome dataset Tahoe Therapeutics Tahoe 100M Perturbation Atlas
Description: Acetohexamide perturbation in NCI-H661 cell line (Tahoe Therapeutics)
Set type: drug perturbation
Association: gene-drug perturbation associations by differential expression of gene following drug perturbation
Measurement: gene expression by RNA-seq

Increased expression (100):
- TSC22D2 (TSC22 domain family member 2)
- NFKBIA (NFKB inhibitor alpha)
- PABPC1 (poly(A) binding protein cytoplasmic 1)
- LAMC1 (laminin subunit gamma 1)
- CDC73 (cell division cycle 73)
- KMT2E (lysine methyltransferase 2E (inactive))
- PRTG (protogenin)
- ADAM9 (ADAM metallopeptidase domain 9)
- PGAP1 (post-GPI attachment to proteins inositol deacylase 1)
- FBXO11 (F-box protein 11)
- NFAT5 (nuclear factor of activated T cells 5)
- WAC (WW domain containing adaptor with coiled-coil)
- VPS13B (vacuolar protein sorting 13 homolog B)
- RBM33 (RNA binding motif protein 33)
- FNDC3B (fibronectin type III domain containing 3B)
- KDM6A (lysine demethylase 6A)
- RAPGEF2 (Rap guanine nucleotide exchange factor 2)
- TBC1D12 (TBC1 domain family member 12)
- POTEF (POTE ankyrin domain family member F)
- PCBP2 (poly(rC) binding protein 2)
- SETD5 (SET domain containing 5)
- KPNA2 (karyopherin subunit alpha 2)
- NTM (neurotrimin)
- HYCC1 (hyccin PI4KA lipid kinase complex subunit 1)
- PFN1 (profilin 1)
- KMT2C (lysine methyltransferase 2C)
- WDR43 (WD repeat domain 43)
- MKLN1 (muskelin 1)
- NCKAP1 (NCK associated protein 1)
- SLK (STE20 like kinase)
- UACA (uveal autoantigen with coiled-coil domains and ankyrin repeats)
- RNF145 (ring finger protein 145)
- IFIT2 (interferon induced protein with tetratricopeptide repeats 2)
- PDIA3 (protein disulfide isomerase family A member 3)
- UBE2G1 (ubiquitin conjugating enzyme E2 G1)
- GALNTL6 (polypeptide N-acetylgalactosaminyltransferase like 6)
- RPL3 (ribosomal protein L3)
- PDE4D (phosphodiesterase 4D)
- CCNL1 (cyclin L1)
- CHD1 (chromodomain helicase DNA binding protein 1)
- ATF7IP (activating transcription factor 7 interacting protein)
- SRRM1 (serine and arginine repetitive matrix 1)
- PDS5B (PDS5 cohesin associated factor B)
- STRN3 (striatin 3)
- NUP58 (nucleoporin 58)
- RPS6KC1 (ribosomal protein S6 kinase C1)
- DST (dystonin)
- KIF1B (kinesin family member 1B)
- ANK2 (ankyrin 2)
- MIER1 (MIER1 transcriptional regulator)
- BCLAF1 (BCL2 associated transcription factor 1)
- ANKRD33B (ankyrin repeat domain 33B)
- AKAP9 (A-kinase anchoring protein 9)
- POLR2B (RNA polymerase II subunit B)
- G2E3 (G2/M-phase specific E3 ubiquitin protein ligase)
- PICALM (phosphatidylinositol binding clathrin assembly protein)
- PUM2 (pumilio RNA binding family member 2)
- RANBP9 (RAN binding protein 9)
- NAA15 (N-alpha-acetyltransferase 15, NatA auxiliary subunit)
- AUH (AU RNA binding methylglutaconyl-CoA hydratase)
- COLEC11 (collectin subfamily member 11)
- TFG (trafficking from ER to golgi regulator)
- PRRC2C (proline rich coiled-coil 2C)
- KDM5B (lysine demethylase 5B)
- GPC4 (glypican 4)
- TRAK1 (trafficking kinesin protein 1)
- AHCTF1 (AT-hook containing transcription factor 1)
- ADGRL3 (adhesion G protein-coupled receptor L3)
- ECT2 (epithelial cell transforming 2)
- FXR1 (FMR1 autosomal homolog 1)
- CNOT1 (CCR4-NOT transcription complex subunit 1)
- CITED2 (Cbp/p300 interacting transactivator with ED-rich tail 2)
- PPP4R1 (protein phosphatase 4 regulatory subunit 1)
- YAP1 (Yes1 associated transcriptional regulator)
- GPBP1 (GC-rich promoter binding protein 1)
- BRD4 (bromodomain containing 4)
- IGF2BP2 (insulin like growth factor 2 mRNA binding protein 2)
- ZSWIM6 (zinc finger SWIM-type containing 6)
- SBNO1 (strawberry notch homolog 1)
- ZFAND3 (zinc finger AN1-type containing 3)
- IQGAP1 (IQ motif containing GTPase activating protein 1)
- MARCHF7 (membrane associated ring-CH-type finger 7)
- EGLN1 (egl-9 family hypoxia inducible factor 1)
- SEMA3C (semaphorin 3C)
- SCAF4 (SR-related CTD associated factor 4)
- RASAL2 (RAS protein activator like 2)
- ANKRD17 (ankyrin repeat domain 17)
- PRRC2A (proline rich coiled-coil 2A)
- ASCC3 (activating signal cointegrator 1 complex subunit 3)
- ACSL3 (acyl-CoA synthetase long chain family member 3)
- PALS1 (protein associated with LIN7 1, MAGUK p55 family member)
- CCN2 (cellular communication network factor 2)
- FAM168A (family with sequence similarity 168 member A)
- MYH9 (myosin heavy chain 9)
- CRY1 (cryptochrome circadian regulator 1)
- HSP90AB1 (heat shock protein 90 alpha family class B member 1)
- HIVEP2 (HIVEP zinc finger 2)
- BLTP1 (bridge-like lipid transfer protein family member 1)
- PLPP1 (phospholipid phosphatase 1)
- HMGA2 (high mobility group AT-hook 2)

Decreased expression (100):
- VIM (vimentin)
- CDH6 (cadherin 6)
- COL3A1 (collagen type III alpha 1 chain)
- TMSB10 (thymosin beta 10)
- CDH10 (cadherin 10)
- ACTG1 (actin gamma 1)
- PCDH9 (protocadherin 9)
- RPS16 (ribosomal protein S16)
- GPC3 (glypican 3)
- THBS1 (thrombospondin 1)
- HSPD1 (heat shock protein family D (Hsp60) member 1)
- COL11A1 (collagen type XI alpha 1 chain)
- RPLP1 (ribosomal protein lateral stalk subunit P1)
- PCLO (piccolo presynaptic cytomatrix protein)
- HSPA5 (heat shock protein family A (Hsp70) member 5)
- TMSB4X (thymosin beta 4 X-linked)
- SEMA3D (semaphorin 3D)
- CADM2 (cell adhesion molecule 2)
- IMMP2L (inner mitochondrial membrane peptidase subunit 2)
- RPS8 (ribosomal protein S8)
- COL1A2 (collagen type I alpha 2 chain)
- MYL12B (myosin light chain 12B)
- PTMA (prothymosin alpha)
- NR2F1 (nuclear receptor subfamily 2 group F member 1)
- ANKRD12 (ankyrin repeat domain 12)
- AHNAK (AHNAK nucleoprotein)
- ENO1 (enolase 1)
- TPT1 (tumor protein, translationally-controlled 1)
- GAPDH (glyceraldehyde-3-phosphate dehydrogenase)
- HNRNPA2B1 (heterogeneous nuclear ribonucleoprotein A2/B1)
- HSP90B1 (heat shock protein 90 beta family member 1)
- ADGRL2 (adhesion G protein-coupled receptor L2)
- ZEB2 (zinc finger E-box binding homeobox 2)
- GNAS (GNAS complex locus)
- ROBO1 (roundabout guidance receptor 1)
- CTNNA3 (catenin alpha 3)
- RPL19 (ribosomal protein L19)
- MDK (midkine)
- RPL23 (ribosomal protein L23)
- RPS27A (ribosomal protein S27a)
- HMCN1 (hemicentin 1)
- RPL35A (ribosomal protein L35a)
- HCN1 (hyperpolarization activated cyclic nucleotide gated potassium channel 1)
- SLC5A3 (solute carrier family 5 member 3)
- RPL34 (ribosomal protein L34)
- NPAS3 (neuronal PAS domain protein 3)
- CALM2 (calmodulin 2)
- RPS13 (ribosomal protein S13)
- EMP1 (epithelial membrane protein 1)
- ACTN4 (actinin alpha 4)
- HSP90AA1 (heat shock protein 90 alpha family class A member 1)
- EIF1 (eukaryotic translation initiation factor 1)
- RPS19 (ribosomal protein S19)
- PRELID2 (PRELI domain containing 2)
- PEG10 (paternally expressed 10)
- RPS21 (ribosomal protein S21)
- HNRNPL (heterogeneous nuclear ribonucleoprotein L)
- HMGB1 (high mobility group box 1)
- SERBP1 (SERPINE1 mRNA binding protein 1)
- RPL37 (ribosomal protein L37)
- ERBB4 (erb-b2 receptor tyrosine kinase 4)
- RPL12 (ribosomal protein L12)
- LIN28B (lin-28 RNA binding posttranscriptional regulator B)
- MKI67 (marker of proliferation Ki-67)
- RPL7 (ribosomal protein L7)
- GJA1 (gap junction protein alpha 1)
- ARL6IP1 (ARL6 interacting reticulophagy regulator 1)
- CAVIN1 (caveolae associated protein 1)
- ADGRV1 (adhesion G protein-coupled receptor V1)
- NACA (nascent polypeptide associated complex subunit alpha)
- EAPP (E2F associated phosphoprotein)
- SORBS2 (sorbin and SH3 domain containing 2)
- IRF2BP2 (interferon regulatory factor 2 binding protein 2)
- PA2G4 (proliferation-associated 2G4)
- SEPTIN7 (septin 7)
- DEK (DEK proto-oncogene)
- RPS6 (ribosomal protein S6)
- KDM3A (lysine demethylase 3A)
- RPL26 (ribosomal protein L26)
- ATP5F1E (ATP synthase F1 subunit epsilon)
- S100A10 (S100 calcium binding protein A10)
- TPR (translocated promoter region, nuclear basket protein)
- RPS24 (ribosomal protein S24)
- WDR70 (WD repeat domain 70)
- SLC38A1 (solute carrier family 38 member 1)
- SRP72 (signal recognition particle 72)
- SSR3 (signal sequence receptor subunit 3)
- YWHAB (tyrosine 3-monooxygenase/tryptophan 5-monooxygenase activation protein beta)
- RSL1D1 (ribosomal L1 domain containing 1)
- RPLP0 (ribosomal protein lateral stalk subunit P0)
- SLC38A2 (solute carrier family 38 member 2)
- RPLP2 (ribosomal protein lateral stalk subunit P2)
- PRDX1 (peroxiredoxin 1)
- POU3F2 (POU class 3 homeobox 2)
- CBX3 (chromobox 3)
- MYL6 (myosin light chain 6)
- CSMD3 (CUB and Sushi multiple domains 3)
- CTNNA2 (catenin alpha 2)
- BBX (BBX high mobility group box domain containing)
- RPS4X (ribosomal protein S4 X-linked)
